Gene set: LJP006 HT29 24H-saracatinib-10
Species: Homo sapiens
Database: Enrichr library LINCS L1000 Chem Pert
Set type: genes differentially expressed after treatment with a drug or compound
Resource: https://clue.io/

Up-regulated or higher (102):
- ABCC3 (ATP binding cassette subfamily C member 3)
- ADD3 (adducin 3)
- AKR1B10 (aldo-keto reductase family 1 member B10)
- ANXA4 (annexin A4)
- ATF3 (activating transcription factor 3)
- BASP1 (brain abundant membrane attached signal protein 1)
- BTN3A2 (butyrophilin subfamily 3 member A2)
- CCNG1 (cyclin G1)
- CCNG2 (cyclin G2)
- CD302 (CD302 molecule)
- CD44 (CD44 molecule (IN blood group))
- CDH1 (cadherin 1)
- CEACAM6 (CEA cell adhesion molecule 6)
- CHMP6 (charged multivesicular body protein 6)
- CP (ceruloplasmin)
- CPA3 (carboxypeptidase A3)
- CTBP2 (C-terminal binding protein 2)
- CXCL12 (C-X-C motif chemokine ligand 12)
- CXCR4 (C-X-C motif chemokine receptor 4)
- CYP1B1 (cytochrome P450 family 1 subfamily B member 1)
- CYTL1 (cytokine like 1)
- DAPK1 (death associated protein kinase 1)
- DDIT4 (DNA damage inducible transcript 4)
- DDX3Y (DEAD-box helicase 3 Y-linked)
- EAPP (E2F associated phosphoprotein)
- EIF1AY (eukaryotic translation initiation factor 1A Y-linked)
- ERBB2 (erb-b2 receptor tyrosine kinase 2)
- ERBB3 (erb-b2 receptor tyrosine kinase 3)
- FAS (Fas cell surface death receptor)
- FBN1 (fibrillin 1)
- FCGBP (Fc gamma binding protein)
- FOLR1 (folate receptor alpha)
- FOXO4 (forkhead box O4)
- GNA15 (G protein subunit alpha 15)
- GPX2 (glutathione peroxidase 2)
- GSDMB (gasdermin B)
- H2BC5 (H2B clustered histone 5)
- H3-3B (H3.3 histone B)
- HDGFL3 (HDGF like 3)
- HMGCS1 (3-hydroxy-3-methylglutaryl-CoA synthase 1)
- HPGD (15-hydroxyprostaglandin dehydrogenase)
- HSD17B2 (hydroxysteroid 17-beta dehydrogenase 2)
- IFI27 (interferon alpha inducible protein 27)
- IFI44L (interferon induced protein 44 like)
- IFITM1 (interferon induced transmembrane protein 1)
- IGFBP4 (insulin like growth factor binding protein 4)
- INAVA (innate immunity activator)
- INSIG1 (insulin induced gene 1)
- IRS2 (insulin receptor substrate 2)
- ISG15 (ISG15 ubiquitin like modifier)
- ITM2C (integral membrane protein 2C)
- KDM5D (lysine demethylase 5D)
- KLHL9 (kelch like family member 9)
- KRT20 (keratin 20)
- LAPTM4B (lysosomal protein transmembrane 4 beta)
- LDLR (low density lipoprotein receptor)
- LGR4 (leucine rich repeat containing G protein-coupled receptor 4)
- LXN (latexin)
- MAGED1 (MAGE family member D1)
- MAGED2 (MAGE family member D2)
- MARCKS (myristoylated alanine rich protein kinase C substrate)
- MFAP5 (microfibril associated protein 5)
- MTMR11 (myotubularin related protein 11)
- MVP (major vault protein)
- MX2 (MX dynamin like GTPase 2)
- MXI1 (MAX interactor 1, dimerization protein)
- NMRK1 (nicotinamide riboside kinase 1)
- NRIP1 (nuclear receptor interacting protein 1)
- ORAI3 (ORAI calcium release-activated calcium modulator 3)
- OSR2 (odd-skipped related transciption factor 2)
- PBXIP1 (PBX homeobox interacting protein 1)
- PDGFRA (platelet derived growth factor receptor alpha)
- PLSCR1 (phospholipid scramblase 1)
- PLXNC1 (plexin C1)
- PON2 (paraoxonase 2)
- PRSS23 (serine protease 23)
- PSMB8 (proteasome 20S subunit beta 8)
- PTEN (phosphatase and tensin homolog)
- PTPN13 (protein tyrosine phosphatase non-receptor type 13)
- PYCARD (PYD and CARD domain containing)
- QPCT (glutaminyl-peptide cyclotransferase)
- QPRT (quinolinate phosphoribosyltransferase)
- RAB31 (RAB31, member RAS oncogene family)
- RAB9A (RAB9A, member RAS oncogene family)
- RAP2A (RAP2A, member of RAS oncogene family)
- RGS1 (regulator of G protein signaling 1)
- RHOBTB3 (Rho related BTB domain containing 3)
- RPS4Y1 (ribosomal protein S4 Y-linked 1)
- RUNX3 (RUNX family transcription factor 3)
- SARAF (store-operated calcium entry associated regulatory factor)
- SCD (stearoyl-CoA desaturase)
- SEMA3C (semaphorin 3C)
- SGK1 (serum/glucocorticoid regulated kinase 1)
- SLC2A10 (solute carrier family 2 member 10)
- SOX4 (SRY-box transcription factor 4)
- SPINK1 (serine peptidase inhibitor Kazal type 1)
- STK10 (serine/threonine kinase 10)
- TCFL5 (transcription factor like 5)
- TGFBI (transforming growth factor beta induced)
- TSC22D3 (TSC22 domain family member 3)
- WLS (Wnt ligand secretion mediator)
- ZNF91 (zinc finger protein 91)

Down-regulated or lower (67):
ADM, AIM2, ALDH1A3, AMD1, BOP1, CALR, CAMK2N1, CAV1, CAVIN1, CCDC86, CD9, CDC25A, CHI3L1, CSRP2, CTNNAL1, CTSZ, CXCL11, CXCL9, DDX10, EFEMP1, EIF5A, ENPP2, EREG, EXOSC4, FGFR1,
FN1, FOSL1, GOLT1B, HDAC9, ID1, IGFBP5, KRT15, LOXL2, LPAR1, LRIG1, LTF, MED21, MEIS2, MEX3D, MMP12, MYLK, NDUFAF4, NIBAN1, NME1, ODC1, P2RX5, POLE2, PPIF, PRKAR2B, PTPRK,
RAPGEF5, RCAN1, RGS2, RRM2, RTN1, S100A8, S100A9, SALL1, SF3A2, SLC75A1, SPOCK1, SRM, STRAP, TMEM158, XIST, YWHAE, ZNF586
